Gene list: Rosiglitazone-1800 mg/kg in Corn Oil-Rat-Liver-0.25d
Species: Rattus norvegicus
Database: Enrichr library DrugMatrix
Set type: genes differentially expressed in rat or human cells and tissues after a compound
Resource: https://ntp.niehs.nih.gov/drugmatrix/

Up-regulated or higher (325):
Srd5a1, Nptxr, Glul, Pnpla2, Slco1a1, Ugt2b15, Psmd4, Pitpnb, Grpel1, Nifk, Ppcs, Clk4, Txndc12, Alcam, Urah, Alas1, Stt3b, Psma5, Acsl1, Sult2a1, Fah, Slc25a33, Pfkfb1, Cdc50a, Cmbl,
Akr1d1, Klf9, Fth1, Lamtor1, Serpina3n, Ccdc47, Crot, Otc, Atp5mc3, Timm10, Serpina11, Ubl3, Cyp2a2, Sar1b, Ceacam1, Fabp1, Atp2b1, Atp5pb, Zeb1, Atp1b1, Ppif, Sptbn1, Klf15, Sumo3, Apoa1,
Tmem14c, Ltap1, Mdh1, Fcgrt, Pigr, Acadvl, Ndufa3, Rbpms, Havcr1, Chmp5, Hsd17b6, Nrbp2, Prelid1, Nr0b2, Txndc15, Plpbp, Mat1a, Pum3, Agxt2, Atp5mc1, Vmp1, Tp53i13, Cyp1a2, Hacl1, Mtdh,
Acaa1b, Irf2bpl, Fetub, Mtarc2, Bet1, Tmem223, Acbd6, Cyp17a1, Tfam, Pdk4, Ivd, Slc38a3, Ehhadh, Tgoln2, Acy1, Cxcl1, Sub1, Serpina3m, Agpat2, Sdcbp, Hal, Cyp2c22, Psmd12, Il6st, Cyb5a,
Fahd2a, Hadhb, Sorbs1, Shmt2, Crat, Cox5a, Aif1, Serp1, Hmgn1, Ctsc, Tmem38b, Ndufa5, CES5, Fbp1, Cxhxorf38, Tprg1l, Ldhal1, Tm4sf4, Lyve1, Dpp4, Rpl23, Plpp3, Itih4, Lipc, Rpl6,
Rnf139, Smim14, Dhdds, Clpx, Atp6v1h, Dexi, Avpr1a, Fmo3, Vrk3, Retreg1, Vkorc1, Psmc5, Ndufb8, Cpt2, Insig2, Afg3l2, Rapgef4, Sds, Dus1l, Aspg, Bnip3l, Selenoi, Stat3, Uox, Aifm1,
Manf, Slc4a4, Amfr, Akr1c14, A2m, Ptgis, Ephx2, Gchfr, F5, Itpa, Gda, Gabarap, Sephs2, Hspa5, Prodh1, Mlycd, Tmbim6, Acox1, Pdpk1, Rps19, Fmo5, Col18a1, Acadm, Nipsnap1, Atp5f1d,
Atp5po, Eif4a1, Adamtsl4, Zfp354a, Hacd2, Vdac3, Pex11a, Btf3, Nudt4, Stap2, Psmb3, Ube2g2, Uqcrh, Sc5d, Tsku, C1h11orf58, G3bp2, Creg1, Ddx6, Sult1e1, Acadl, Kgd4, Rps10, Vtn, Cdo1,
Naxe, Gjb1, Marchf6, Orm1, Retsat, Canx, Arhgap21, Gstm1, Gsta3, Adtrp, Hsd17b10, Mdh2, Mal2, Sult1a1, Zfp36, Pcf11, Mrps12, Pxmp4, Magt1, Bzw1, Cdkn1a, Ifngr1, Ppa1, Emc3, Cbs, Pkp2,
Gnmt, Papss2, Lamp2, Fam98a, Cox7b, Nob1, Slc22a7, Larp4b, Nit2, Ahcy, Ndufv2, Lrp1, Sult1b1, Hspe1, Enc1, Polg2, Itih3, Ftcd, Pah, Psma6, LOC685548, Ybx3, Rraga, F10, Pon1,
Asgr1, Timm8a1, Exosc5, C1qbp, Tat, Psmc2, Acta2, Mtss1, Tnfrsf9, Nop58, Rtl8a, Slc38a4, Ctsl, C17h6orf62-ps1, Azgp1, Rps17, Kdelr2, Ybx1, Kynu, Usp7, Eef2, Clec4f, Fgb, Apcs, Pttg1ip,
Cfi, Rps8, Pdia4, Wbp1l, Pnpt1, Nmt1, Ube2b, Prdx4, Minpp1, LOC679725, Masp2, Cisd1, Agt, Plbd1, Hspa8, Pgam1, LOC120101643, Srsf11, Srm, Ldha, Ap2m1, Cycs, Acsl4, Slc25a20, Bmp1,
Mgst1, Cyp2c6, Tollip, Atad3a, Lrpprc, Slc25a3, Ran, Selenof, Furin, Paxx, Sparc, Tm9sf2, Tmed7, RGD1564906, Copb2, Pdk2, Nudt7, Psmb4, Rab29, Ndufb10, Cyp3a23-3a1, Mrfap1, Mfsd2a, Tfrc

Down-regulated or lower (275):
Abcb11 Abcc6 Abtb2 Acly Acss2 Adh1c Adh4 Adi1 Adipor2 Adora3 Adprs Adra2b Akr7a3 Alad Alb Aldh3a2 Ang Ankrd46 Aox1 Apoa2 Apoa5 Apoc1 Apoe Arhgef19 Asgr2
Asic3 Atp5f1a Atp5f1c Baat Banf1 Bckdhb Bkgd Bri3 C13h1orf115 C1qc C2 C4bpa Ca3 Capn15 Cavin3 Ccl6 Ccs Cd302 Cdh1 Cdip1 Cela1 Ces1e Chst10 Cib1 Clu
Cmpk1 Cnn3 Cnppd1 Comt Cops9 Cpb2 Cpn1 Crem Csad Ctdsp1 Cth Cxcl12 Cyp2c11 Cyp2e1 Cyp2f4 Cyp3a18 Cyp51 Cyp7a1 Dapk1 Dcxr Ddc Degs1 Depp1 Dgat2 Dhrs1
Dhrs3 Dio1 Dnase1l3 Dnpep Dpys Dusp2 Eci3 Eef1b2 Ei24 Esd Etfb Faap24 Fabp7 Fads1 Fads2 Fasn Fdft1 G0s2 G6pc1 Gamt Gars1 Gbe1 Gc Gck Gclm
Ghdc Gldc Glod5 Glyatl2 Grhpr Gsap Gsta2 Gucy1b2 Haao Hadh Hao2 Helz2 Herpud1 Hhex Hmga2 Hnrnpm Hp Hrg Hsbp1 Hsd17b2 HSD3B Ibsp Icam1 Id2 Idi1
Immt Inhbe Inmt Isca2 Isg20l1 Kank1 Kat2b Katnbl1 Kcna2 Khk Pnp Kmo Lamp1 Lias Lrpap1 Mag Map2k5 Mbd3 Mgat3 Mgat4b Mif Mmp2 Mpst Mrps33 Mrps5
Mrps7 Msmo1 Msrb1 Mtarc1 Mvd Ndufb11 Ndufs7 Nipsnap3a Nlgn2 Nme3 Npc2 Nr1h3 Nr1h4 Nrep Nsdhl Numb Nupr1 Oaf Osgin1 P4hb Pabir1 Papss1 Park7 Pbld1 Pccb
Pcsk7 Pecr Pemt Perp Pklr Pmvk Pon2 Popdc2 Ppp1ca Ppp1r3c Ppp4r3a Prdx1 Prkd3 Prodh2 Prpsap2 Psmd2 Psme1 Psme4 Ptgr1 Puf60 Pyroxd2 Rack1 Rai14 Rarres2 Rbp1
Rcbtb2 Rdh7 Reep6 RGD1561181 RGD1565157 Rida Rmnd5a Rnase4 Rnf19a Rnls Rpl10 Rpl10a Rpl32 Rpl39 Rps11 Rps15 Rrp7a S100a16 Sars1 Sccpdh Scn4a Scoc Scp2 Selenbp1 Selenop
Serf2 Serpina10 Serpina3c Serpind1 Serpini2 Sert1 Shfl Slc19a2 Slc25a30 Slc27a2 Slc39a4 Slpi Smad5 Smco4 Smpd1 Snw1 Spcs3 Spon2 Spp2 Srrm2 Stac3 Stard10 Stbd1 Stmp1 SULT1C1
Swi5 Tacr1 Tardbp Tbca Tcea3 Tcp1 Thada Tmem150a Tmem176a Tmem205 Tmem256 Tmub1 Tnf Tsc22d1 Tst Tubb4b Txn1 Ugdh Ugp2 UGT1A6 Unc5a Uqcrc2 Use1 Vps51 Zfp36l1
